Set: PF-02545920
Species: Homo sapiens
Database: Enrichr library LINCS L1000 Chem Pert Consensus Sigs
Set type: genes differentially expressed after treatment with a drug or compound
Resource: https://maayanlab.cloud/sigcom-lincs/#/Download

Up-regulated or higher (249):
FCN1, RGS4, SC5D, HMGCR, TPM4, STMN2, CST3, COL16A1, HAUS4, DES, BASP1, ITGA4, FHL1, LEF1, STK26, DHCR7, FGL2, SLC27A5, ADAMTS1, PCSK1N, PDLIM3, FASN, TLE4, CES1, PCYOX1,
TCF21, LIPG, ACAT2, IGLL1, HACD1, MSMO1, GSDME, FGFBP1, ADCY3, ERBB3, PNKP, KIAA0753, SLC5A6, SLC25A1, CXCL1, C2CD2, MYLK, ME1, RAG1, CDC42EP3, RNF130, RHOBTB1, RARRES1, HLA-DQA1, AURKB,
PNMA8A, SPRY2, SOBP, TMEM97, ZNF274, S100P, ITGAE, CRYL1, SVIL, UBE2C, CALB1, LSS, DHTKD1, ERG28, ANK2, AK4, TCTA, NRGN, ALDOC, FADS2, HDHD3, RUFY3, IDH2, DUSP4, LTF,
TNFAIP3, SLC4A4, LCN2, CPVL, AOC1, FANCL, NFIC, PILRB, PTGS2, GABRP, CD58, TENM4, ANXA3, THBS1, PHLDA1, CDH2, OXA1L, RNF128, CXCL3, DLK1, COCH, FAIM2, KRAS, CHRNA3, FGR,
CYP1B1, CDC25B, CX3CL1, ACSL3, ANP32E, PFKL, KRT19, CXCL8, PCP4, NSDHL, MCM6, LYN, TSPAN1, RALGDS, FXYD6, MUC5B, ELOVL6, HSD17B7, B4GALT5, ASCL1, OAT, MAGED1, LDLR, NCAM1, IL2RG,
YME1L1, CXCL2, SPDEF, FDFT1, ALAD, PRUNE2, PTGER4, INHBA, GALNT7, ECHDC2, MELK, GATA6, ACTN1, LCP2, RBP1, ADGRL2, CXCL5, NFASC, ISL1, PHYH, FDPS, KCNMB1, ST3GAL5, CEACAM6, SASH3,
RAD23B, EMILIN1, MMP1, GUCY1B1, PACSIN3, PTGIS, PLAT, SRPX2, PARD3, ABHD11, LAMP5, AMDHD2, PARP8, SMCO4, HMGB2, PENK, RASGRP1, CNN1, SNRPD1, PEG3, XAF1, HMGCS1, RRM2, C7, NME4,
APOC1, BIN1, SORL1, CRABP1, S100A9, CDH3, MSMB, TSPYL5, ASL, MICAL1, ALDH1A3, ACOX2, MTMR11, MME, PSRC1, MYH11, GALNT6, HAS2, GNAQ, FMO2, UGCG, SRPX, NUSAP1, HERC5, AKAP12,
FPGS, SLCO1B3, CAPN3, TRIB2, ARGLU1, TJP2, SRC, TCEAL2, GYPC, CCDC85B, PLBD1, LPIN1, IFI16, NR1H2, IKZF1, FADS1, MGAT4A, AHCY, DACH1, TMEM63A, IFRD2, DPYD, IDI1, MSRB2, B3GNT2,
TARBP1, P2RX5, ID4, OLFM4, IGFBP3, S100A8, PNMA2, ATP2A3, SUCLG2, DNTT, SQLE, ENC1, TMEM176A, CYP51A1, QPRT, APOE, SCD, MEIS2, KLF2, MVD, NFATC3, FAM171A1, PLN, INSIG1

Down-regulated or lower (243):
TPD52, CLDND1, CPA3, SLC39A6, PLPP1, TAP1, UGT8, SEMA3F, TESK1, RAI2, CD40, RARRES2, SPINK5, DLX2, VOPP1, FOXO1, VAMP8, SYBU, HOXC6, ANGPTL2, CXCL9, PGAM1, RNASE1, MAGEA3, SEL1L3,
CRIP1, AKR1B10, CXCL14, GLA, AHNAK, DUSP14, CP, SIAH1, FABP4, YTHDC2, HOXB2, LAGE3, COL15A1, AQP3, HAL, ASPN, JAG1, AQP1, STAP1, NEDD9, SSX1, INHBB, CKAP4, FRZB, CASP2,
TPST2, HACD2, HOPX, SELENOP, ANXA5, SEC14L1, RPS27L, CNIH4, CAV2, CLU, SERPINB9, PMP22, IFI6, GDE1, TMEM9B, KRT2, SDC2, ZNF395, BTG3, PLS3, F13A1, SPINK1, ALCAM, TXNDC15, SCGB1D2,
CAV1, EVI2A, CXADR, ADARB1, TGFBI, ABLIM1, PTGER3, ALOX5, SPP1, NPY1R, MYBL1, ARNT2, PDGFD, SCG3, GBP2, AXL, KIAA0040, CYP26B1, BTG2, COLEC12, CHAC1, CYP4B1, MAFB, RAB21, DSG1,
ORC1, UAP1, ITGAV, MAGEA1, GRIA2, SLC26A3, NLRP2, MT1M, LMO2, KRT1, FASTKD5, MAGEA6, C4BPA, PSMD10, CLEC3B, COMMD3, HSD17B2, GADD45A, KRT17, CXCL11, SCGB2A2, PERP, PIP4K2C, AKR1C1, BTG1,
PLXNC1, CD44, RASGRP3, GJA1, S100A10, PDCD4, CCL8, TSPAN7, KYNU, TNS3, FGFR1, TRAM1, RAP2B, CADM1, ECI2, DRC9, SLC30A1, NAT1, PPL, CDSN, HOXB7, COL4A5, ASNS, ADAM9, CASP7,
TENT4A, CYTIP, MMP11, TCF4, NFATC1, ADGRG2, RGCC, CYB5A, ADIRF, ANKRD12, LOXL2, ATP6V1A, SV2B, MAF, FAM13A, SPAG9, CHIC2, TFF3, COL11A1, KRT10, TMEM164, NPTX1, IDO1, HSD17B4, LRRC15,
AKR1C3, RAB11FIP1, ID1, CCND2, EPPK1, AP3S1, TUBB2A, SYT17, PBX1, EGLN3, CLGN, ENPP4, CLDN1, PSAT1, FOXF2, MAGEA12, THBD, EIF5A, AIM2, CXCL10, HNRNPL, MAGEB2, TMEM45A, TFAP2A, LITAF,
NUAK1, RGS13, PPOX, FKBP4, GNAI1, CYP27B1, CHN1, CCL2, ASPH, DNAJC6, P2RY14, CLIC5, FSTL1, MSX1, ANKRD10, SHROOM2, ADRB2, OLFML2A, TRIAP1, CA2, SNX13, IL18, SH3BP4, FBXO28, HPGD,
PAPSS1, RAPGEF2, GMFB, NPTX2, DNAJA3, OSBPL3, TMEM59, SERPINA1, CBX1, PRDX2, ITPRID2, AKR1C2, COL5A2, ADM, HLA-B, SPRR2B, LAPTM4B, RALB
